Organism: Homo sapiens
Source: Harmonizome dataset CM4AI KOLF21J CRISPRi Gene Perturbation Atlas
Set type: gene perturbation
Association: gene-gene perturbation associations by differential expression of gene A following perturbation of gene B
Measurement: gene expression by RNA-seq

Increased expression (225):
NTRK2, UGT1A8, HGD, TM4SF1, SLC25A41, GSTM5, PDE7B, GDNF, MUSK, OPRL1, AKR1C2, BTC, PPBP, GJA9, TMPRSS11D, TMPRSS11A, INHBA, SELPLG, MYO7B, SLC5A9, JAG2, KLRK1, TNFSF10, GPR26, GIMAP4,
DIO1, TMC2, SP6, C2orf78, THEMIS, ABCA4, NWD2, LEP, BTBD16, ATOH8, MUC20, CAPNS2, FAM221B, PTGFR, HAS1, B3GALT2, SLC28A2, CRX, CPB2, TTLL2, COL15A1, PRSS21, LTC4S, OR9H1, RNF227,
EPOP, CCN3, H3-5, VSIR, TMOD4, GPX6, MYH1, STMN4, MPIG6B, TMEM225B, CPHXL, CIMIP2B, TBC1D3I, CPNE8-AS1, C1orf232, CIMAP1D, ZNF593OS, GNG5B, TMEM238L, CIBAR2, OTOR, TMPRSS4, ADRB3, ANXA10, CALCA,
PTGDR2, MAP1LC3C, CAPN14, ATP13A5, OR2A5, ISM2, P2RY8, TMEM235, GOLGA7B, SCRT1, GATA4, SDR16C5, LTF, LGSN, TAS1R1, NR0B1, S100G, MIA, IL5, RNF151, IGF2, EFCAB9, KCNA6, ERICH3, BAIAP3,
GSTA3, VAX2, KIR3DL2, TBPL2, B4GALNT2, CCL15, RORC, SPRN, ZNF679, OR13A1, CTSF, KMO, ABHD1, CD200R1, OR2V2, ZNF843, MRPL19, ISL1, KLK7, ALOXE3, APBB1IP, C2CD4D, DRD3, SAMD5, TRIM50,
ITGAL, FGB, CAMK2B, ARL3, ANKRD63, ANKRD60, CTAGE9, PRR15L, CTSO, DDX4, PHACTR3, TM4SF19, ANKRD2, DBH, WNT2, SLC34A3, TGM7, TMPPE, MMP19, GPRC5A, VPREB3, C5orf46, RIIAD1, VMO1, CASQ1,
POPDC2, ANGPTL5, ADGRD1, CD34, SH2D1B, CDH26, MLC1, RHAG, CETP, CD8A, NYX, TMEM52B, ADCY4, GGACT, HSD17B1, SHPK, KLHL22, STRADA, ANO5, NAPA, BCL10, C2CD4C, PCMTD2, PNPLA4, GABPB1,
ZNF689, NUCLEOLIN, VEGFB, PIRT, SMIM47, CPNE5, PPP2R1A, KCNQ1, PABPC1, PDP1, ZNF334, MTA1, PPP1R26, SMYD3, CCDC196, TDRD7, DCLK2, RGPD6, LDHC, LGR5, RFC3, CMBL, EMC4, ITGB4, ADSS2,
WDR3, SS18L2, ARHGAP42, SUSD3, IFT38, PDCL, MAP3K8, PPP4R3B, GNPAT, TARS2, AIF1, STARD4, TMEM167A, BRWD3, MGAT3, CR2, ADAMTS3, NR4A1, DNAJC28, BCAP29, UFL1, PCMT1, KIAA0753, CPD, CD320

Decreased expression (118):
- GCNT7 (glucosaminyl (N-acetyl) transferase family member 7)
- MDGA1 (MAM domain containing glycosylphosphatidylinositol anchor 1)
- PCDHA11 (protocadherin alpha 11)
- NEBL (nebulette)
- KLHDC8A (kelch domain containing 8A)
- TMEM272 (transmembrane protein 272)
- PDCL2 (phosducin like 2)
- VSTM5 (V-set and transmembrane domain containing 5)
- ZNF57 (zinc finger protein 57)
- SLC17A6 (solute carrier family 17 member 6)
- RNF112 (ring finger protein 112)
- PGBD2 (piggyBac transposable element derived 2)
- ZNF436 (zinc finger protein 436)
- PCDHB13 (protocadherin beta 13)
- ALDH1L1 (aldehyde dehydrogenase 1 family member L1)
- PCDHB10 (protocadherin beta 10)
- SPMIP11 (sperm microtubule inner protein 11)
- TUBB8 (tubulin beta 8 class VIII)
- CSNK2A3 (casein kinase 2 alpha 3)
- TPPP (tubulin polymerization promoting protein)
- MSC (musculin)
- PCDHB9 (protocadherin beta 9)
- SOST (sclerostin)
- ADRB2 (adrenoceptor beta 2)
- ADAMTS4 (ADAM metallopeptidase with thrombospondin type 1 motif 4)
- CASR (calcium sensing receptor)
- CD96 (CD96 molecule)
- SRL (sarcalumenin)
- SV2B (synaptic vesicle glycoprotein 2B)
- IMPG2 (interphotoreceptor matrix proteoglycan 2)
- CFAP52 (cilia and flagella associated protein 52)
- SYT15B (synaptotagmin 15B)
- CDH10 (cadherin 10)
- MTMR11 (myotubularin related protein 11)
- SAXO5 (stabilizer of axonemal microtubules 5)
- SERPINB8 (serpin family B member 8)
- C1QTNF1 (C1q and TNF related 1)
- LOC124902694 (uncharacterized LOC124902694)
- IRF2-DT (IRF2 divergent transcript)
- CIMAP2 (ciliary microtubule associated protein 2)
- GNG11 (G protein subunit gamma 11)
- IRF9 (interferon regulatory factor 9)
- FTCD (formimidoyltransferase cyclodeaminase)
- GARIN2 (golgi associated RAB2 interactor family member 2)
- HEMK1 (HemK methyltransferase 1, mitochondrial release factors N(5)-glutamine)
- ZNF184 (zinc finger protein 184)
- SLC35F4 (solute carrier family 35 member F4)
- AGMO (alkylglycerol monooxygenase)
- SLC26A2 (solute carrier family 26 member 2)
- ZNF426 (zinc finger protein 426)
- MTF2 (metal response element binding transcription factor 2)
- PRKG2 (protein kinase cGMP-dependent 2)
- PEX11A (peroxisomal biogenesis factor 11 alpha)
- TGIF1 (TGFB induced factor homeobox 1)
- LUZP1 (leucine zipper protein 1)
- ZNF665 (zinc finger protein 665)
- JAKMIP3 (Janus kinase and microtubule interacting protein 3)
- HILPDA (hypoxia inducible lipid droplet associated)
- SLCO3A1 (solute carrier organic anion transporter family member 3A1)
- CYBRD1 (cytochrome b reductase 1)
- IFT57 (intraflagellar transport 57)
- FHOD1 (formin homology 2 domain containing 1)
- TBC1D14 (TBC1 domain family member 14)
- OPN3 (opsin 3)
- CASS4 (Cas scaffold protein family member 4)
- TCF24 (transcription factor 24)
- IPPK (inositol-pentakisphosphate 2-kinase)
- RIMS4 (regulating synaptic membrane exocytosis 4)
- PMP22 (peripheral myelin protein 22)
- CYP2J2 (cytochrome P450 family 2 subfamily J member 2)
- F2RL1 (F2R like trypsin receptor 1)
- DNAH14 (dynein axonemal heavy chain 14)
- NPY5R (neuropeptide Y receptor Y5)
- POU3F4 (POU class 3 homeobox 4)
- EBF4 (EBF transcription factor 4)
- ST3GAL3 (ST3 beta-galactoside alpha-2,3-sialyltransferase 3)
- GTF2H3 (general transcription factor IIH subunit 3)
- REEP1 (receptor accessory protein 1)
- CCT8 (chaperonin containing TCP1 subunit 8)
- SLC35F1 (solute carrier family 35 member F1)
- DYNC1H1 (dynein cytoplasmic 1 heavy chain 1)
- PKD2 (polycystin 2, transient receptor potential cation channel)
- GLYR1 (glyoxylate reductase 1 homolog)
- TBC1D8B (TBC1 domain family member 8B)
- AGGF1 (angiogenic factor with G-patch and FHA domains 1)
- PLEKHG5 (pleckstrin homology and RhoGEF domain containing G5)
- MLKL (mixed lineage kinase domain like pseudokinase)
- FLOT2 (flotillin 2)
- SCTR (secretin receptor)
- IQCC (IQ motif containing C)
- FANCM (FA complementation group M)
- TEX9 (testis expressed 9)
- COX6B2 (cytochrome c oxidase subunit 6B2)
- MZT2B (mitotic spindle organizing protein 2B)
- PECR (peroxisomal trans-2-enoyl-CoA reductase)
- RTN1 (reticulon 1)
- MLXIP (MLX interacting protein)
- PLA2G12A (phospholipase A2 group XIIA)
- CSNK2B (casein kinase 2 beta)
- PRPS2 (phosphoribosyl pyrophosphate synthetase 2)
- PFKP (phosphofructokinase, platelet)
- ZNF766 (zinc finger protein 766)
- MYO9A (myosin IXA)
- DDX24 (DEAD-box helicase 24)
- GLI2 (GLI family zinc finger 2)
- NRSN2 (neurensin 2)
- HSPA13 (heat shock protein family A (Hsp70) member 13)
- SLC37A3 (solute carrier family 37 member 3)
- SYDE2 (synapse defective Rho GTPase homolog 2)
- UBALD2 (UBA like domain containing 2)
- HTR1D (5-hydroxytryptamine receptor 1D)
- RFC5 (replication factor C subunit 5)
- HDHD3 (haloacid dehalogenase like hydrolase domain containing 3)
- PLEKHF2 (pleckstrin homology and FYVE domain containing 2)
- FZD9 (frizzled class receptor 9)
- CDRT4 (CMT1A duplicated region transcript 4)
- VPS13A (vacuolar protein sorting 13 homolog A)
- H2AC25 (H2A clustered histone 25)

Set: TCF23
transcription factor 23. The gene encodes a member of the basic helix-loop-helix transcription factor family. Studies of the orthologous gene in mouse have shown the encoded protein does not bind DNA but may negatively regulate other basic helix-loop-helix factors via the formation of a functionally inactive heterodimeric complex. [provided by RefSeq, May 2010] (NCBI Entrez Gene Database, 150921)
